Dpf control ct testes ovaries, PMC5523153 (Table4)
Homo sapiens, Enrichr library Table Mining of CRISPR Studies

Study: PMC5523153
Set type: hits from tables of published CRISPR screens

Genes (14):
- BMP15 (bone morphogenetic protein 15)
- CTNNB1 (catenin beta 1)
- CTNNBIP1 (catenin beta interacting protein 1)
- CYP11A1 (cytochrome P450 family 11 subfamily A member 1)
- DNMT1 (DNA methyltransferase 1)
- EHMT2 (euchromatic histone lysine methyltransferase 2)
- FIGLA (folliculogenesis specific bHLH transcription factor)
- GDF9 (growth differentiation factor 9)
- H2AX (H2A.X variant histone)
- LEF1 (lymphoid enhancer binding factor 1)
- RSPO1 (R-spondin 1)
- TCF7 (transcription factor 7)
- WNT11 (Wnt family member 11)
- ZP3 (zona pellucida glycoprotein 3)
